CPC018 A375 6H-BRD-K88329126-10.0
Homo sapiens, Enrichr library LINCS L1000 Chem Pert

Set type: genes differentially expressed after treatment with a drug or compound
Resource: https://clue.io/

Up-regulated or higher (65):
- UBQLN2 (ubiquilin 2)
- UTP14A (UTP14A small subunit processome component)
- CBLL1 (Cbl proto-oncogene like 1)
- CEP104 (centrosomal protein 104)
- MAP2K2 (mitogen-activated protein kinase kinase 2)
- IGHM (immunoglobulin heavy constant mu)
- NCR3 (natural cytotoxicity triggering receptor 3)
- ARID5B (AT-rich interaction domain 5B)
- DYRK2 (dual specificity tyrosine phosphorylation regulated kinase 2)
- DICER1 (dicer 1, ribonuclease III)
- PTK2B (protein tyrosine kinase 2 beta)
- ITGB5 (integrin subunit beta 5)
- MTMR7 (myotubularin related protein 7)
- ALDH18A1 (aldehyde dehydrogenase 18 family member A1)
- PRCP (prolylcarboxypeptidase)
- CALCRL (calcitonin receptor like receptor)
- AGO2 (argonaute RISC catalytic component 2)
- NBR1 (NBR1 autophagy cargo receptor)
- ASRGL1 (asparaginase and isoaspartyl peptidase 1)
- ECEL1 (endothelin converting enzyme like 1)
- BCLAF1 (BCL2 associated transcription factor 1)
- CCND2 (cyclin D2)
- JPT2 (Jupiter microtubule associated homolog 2)
- CERS4 (ceramide synthase 4)
- BTF3P11 (basic transcription factor 3 pseudogene 11)
- NR0B2 (nuclear receptor subfamily 0 group B member 2)
- HSP90B1 (heat shock protein 90 beta family member 1)
- REEP4 (receptor accessory protein 4)
- NPEPL1 (aminopeptidase like 1)
- CHD8 (chromodomain helicase DNA binding protein 8)
- NPTX1 (neuronal pentraxin 1)
- P4HA2 (prolyl 4-hydroxylase subunit alpha 2)
- HNF4G (hepatocyte nuclear factor 4 gamma)
- ATP2B3 (ATPase plasma membrane Ca2+ transporting 3)
- CCDC106 (coiled-coil domain containing 106)
- C11orf71 (chromosome 11 open reading frame 71)
- EI24 (EI24 autophagy associated transmembrane protein)
- XBP1 (X-box binding protein 1)
- PRPF18 (pre-mRNA processing factor 18)
- CMAS (cytidine monophosphate N-acetylneuraminic acid synthetase)
- NR3C1 (nuclear receptor subfamily 3 group C member 1)
- CLDN7 (claudin 7)
- ODR4 (odr-4 GPCR localization factor homolog)
- MVB12B (multivesicular body subunit 12B)
- CCR9 (C-C motif chemokine receptor 9)
- GTF2H2B (general transcription factor IIH subunit 2B (pseudogene))
- SYK (spleen associated tyrosine kinase)
- HSD17B11 (hydroxysteroid 17-beta dehydrogenase 11)
- AQP1 (aquaporin 1 (Colton blood group))
- ITGB1BP1 (integrin subunit beta 1 binding protein 1)
- CDK10 (cyclin dependent kinase 10)
- SMC1A (structural maintenance of chromosomes 1A)
- ARHGAP33 (Rho GTPase activating protein 33)
- KIF18B (kinesin family member 18B)
- BCR (BCR activator of RhoGEF and GTPase)
- CCL25 (C-C motif chemokine ligand 25)
- CCDC59 (coiled-coil domain containing 59)
- DHRS7 (dehydrogenase/reductase 7)
- PPIA (peptidylprolyl isomerase A)
- MEIS3P1 (Meis homeobox 3 pseudogene 1)
- LAP3 (leucine aminopeptidase 3)
- SOX11 (SRY-box transcription factor 11)
- MT1G (metallothionein 1G)
- NPTN (neuroplastin)
- GUF1 (GTP binding elongation factor GUF1)

Down-regulated or lower (13):
- DHX38 (DEAH-box helicase 38)
- CEP135 (centrosomal protein 135)
- HBB (hemoglobin subunit beta)
- ITCH (itchy E3 ubiquitin protein ligase)
- FBXO11 (F-box protein 11)
- CAPRIN2 (caprin family member 2)
- CDC14B (cell division cycle 14B)
- CREBL2 (cAMP responsive element binding protein like 2)
- FAM120A (family with sequence similarity 120 member A)
- LINC01565 (long independently transcribed non-coding RNA 1565)
- PUF60 (poly(U) binding splicing factor 60)
- LDHC (lactate dehydrogenase C)
- STAT5B (signal transducer and activator of transcription 5B)
